# Anandamide

Organism: Homo sapiens
Source: Enrichr library LINCS L1000 Chem Pert Consensus Sigs
Set type: genes differentially expressed after treatment with a drug or compound
Resource: https://maayanlab.cloud/sigcom-lincs/#/Download

Up-regulated or higher (248):
A2M, ABCB1, ACE2, ACTA2, ACTG2, ACTN1, ACYP1, ADD3, AK4, AKAP7, AKT3, ALDOB, ALOX15, ANP32B, ANPEP, ANXA1, ARHGDIB, ARHGEF40, ASPM, ATP5MC2, ATP5MC3, AZIN1, B2M, B4GALT6, BAALC,
BAMBI, BBOX1, BHLHE41, BID, BPHL, BUB1, CALML4, CAMK2N1, CAST, CBFB, CBR3, CCN2, CCNA1, CCNB1, CCND2, CDC45, CDH2, CDKN1B, CEACAM5, CENPF, CENPU, CFAP20, CFDP1, CHL1, CHODL,
CLDN7, CLEC11A, CNIH3, COG7, COL6A3, COPS7A, COX4I1, CRYBG1, CSPG5, CSRP2, CTNNAL1, CX3CL1, CXADR, CXCL1, CXCL5, CXCL6, CXCL8, CYBA, DCK, DHFR, DIAPH2, DIO1, DLGAP5, DLST, DNAJC7,
DNAJC9, DNTT, DPEP1, DSC3, DSG3, DUOX2, DYRK4, E2F2, EIF5, EMP1, ENC1, EYA2, F2R, F2RL1, FABP1, FABP5, FABP7, FAM171A1, FBLN5, FCGBP, FCN1, FERMT1, FKBP14, GABRP, GALNT3,
GAP43, GAS1, GGH, GLIPR1, GMDS, GPA33, GPM6B, GREB1, HAT1, HMMR, ID4, IFI16, IFIT1, IGFBP2, IGFBP5, IGLL1, IKBKE, IL2RG, INHBA, INPP5F, IPO7, ISG20, ITGA6, KDM3A, KIF14,
KIF15, KIF20A, KLHDC8A, KLK10, KLK11, KRT1, KRT13, KRT15, KRT5, LAMP3, LEF1, LGALS1, LGALS4, LGR5, LRIG1, LRRN3, LSM5, LY75, MAB21L2, MARCKS, MBD2, MDFIC, ME2, MGAM, MIA,
MMP10, MMP12, MMP3, MRPS16, MT1E, MT1F, MUC2, NDN, NDUFS4, NEK2, NELL2, NETO2, NPR3, NRIP3, NSG1, NUBPL, NUSAP1, OAT, OLFM4, OXA1L, PAK1, PALLD, PBK, PDE8B, PDZK1IP1,
PEG3, PGAM1, PGAP1, PI3, PKIG, PLAT, PLAU, PLGRKT, PLK1, PLOD2, PLSCR1, PNMA8A, POLE2, POLE3, POSTN, POU4F1, PPBP, PPP2R3C, PRKCA, PRMT1, PROM1, PRR5L, PSD3, PSIP1, PSMD10,
PTN, PTX3, RAB14, RAB21, RAD23B, RAI14, RARRES1, RBM3, RBP1, REG3A, RMI1, RNF138, RNF167, ROPN1B, S100A10, SATB2, SELL, SERINC5, SERPINB3, SERPINB4, SERPINB5, SHCBP1, SLC4A4, SMC2, SORL1,
SPARC, SPATS2L, SPIN1, SPINK2, SPP1, SRPX, SSBP2, STEAP1, THBS1, TLK1, TMEM100, TMEM158, TMEM231, TNC, TNFSF10, TRIB2, TRIM14, TTK, TUBA1A, TUBB2A, UQCRC2, VCAN, WNT5A

Down-regulated or lower (248):
ALOX15B, CPE, AKR1C1, TNNT1, SAMM50, NAV2, ASL, APMAP, DNAJA3, RAPGEF2, MET, CCL19, ADIRF, MUC5B, NPLOC4, KLC2, CCNE1, GSE1, NFKBIE, BRD4, AKR1B1, MIOS, SLCO4A1, ELOVL5, GPX3,
DOCK9, CBS, CTH, IPO13, RGS16, NPC1, CFD, SQLE, SCNN1A, LIMCH1, TPSAB1, STK25, TMPRSS3, TBC1D16, STEAP3, OGT, IMPA2, RBCK1, DRAM1, TNFAIP2, EZR, ACSL1, CFH, SLC20A1, HMGN3,
SIN3B, PKN1, CILP, MOSPD1, SEMA3C, FUCA1, DCLK1, SECISBP2L, PLXNB2, WSB1, SRD5A1, INSIG1, KLHDC2, MMP2, ID1, CST3, CLU, CTNND1, TGFB1, SOCS1, CXCL2, GUSB, MTCL1, TMEM165, AFF1,
GALNT10, ARG2, MEST, CD36, ZNF586, HMOX1, TENT4A, ADARB1, NIT1, DNM1L, SLC4A2, SLC38A2, SLC30A1, PIEZO2, SC5D, BTBD3, KRT18, PVALB, FADS3, FBXL12, TXNIP, CTSL, DHCR24, KIAA0232, FUT1,
UBR4, ELF4, CTSA, TRIB3, EPHX1, AMIGO2, TST, TBC1D9, PKP4, SLC29A1, ABHD4, SPATA20, TSPAN13, PGRMC2, DHCR7, MAGEA6, ORC1, FASN, NMNAT2, ATG2A, AACS, LMO3, CLEC3B, NVL, BCAM,
CST4, CADM1, C1QA, SFTPD, KCNS3, ACADVL, NR2F6, PLAAT3, MLPH, RCAN2, LRRC1, MYOF, CXCL13, FADS1, MN1, ITGA3, GNAI1, EIF1AY, OFD1, SLPI, PGGHG, TIMP2, SFTPA2, ITPR3, HPGD,
C4BPA, L1CAM, DAAM2, TPSB2, FTH1, PLXND1, DKK1, PON3, AKR1C2, GPRC5B, CFB, CGA, MAN2A1, PTP4A3, RND3, OBSL1, CDKN1C, GABRE, SDC4, LPCAT1, ABCC10, PIP, SCGN, TSC22D3, GCLC,
AKR1C3, CNPY3, CPT1A, SLC2A6, MAGEA3, MB, ADGRF5, G6PD, AZGP1, RARRES2, PLEKHM1, FADS2, CXCL9, LSS, BHMT2, HDC, SFTPB, PLEC, GNMT, RTN2, PLD3, SLC7A5, HSD17B2, PGC, ORM1,
ADGRG2, CDC34, SLC38A1, LBP, EPS8L2, ANXA4, CST1, PRKCZ, FSTL3, EEF1A2, KRT7, PPL, ZNF281, ATP2A3, MEF2C, ALDH2, NUAK1, PPP1R3C, TLR4, NAV3, GSTM3, INHBE, NNMT, NXN, TNIP2,
GADD45A, CITED2, CDA, C2, S100A4, HSPB8, LDOC1, SIK1, ARHGEF12, RAB9A, GCH1, RRBP1, ARL4A, PLIN2, TNS3, CTDSP2, WFS1, LY6E, TSC22D1, FAM50A, TXNDC9, CKB, ARHGAP29
